BRD-A24223049
Homo sapiens, Harmonizome dataset LINCS L1000 CMAP Chemical Perturbation Consensus Signatures

Set type: small molecule perturbation
Association: gene-small molecule associations by differential expression of gene following small molecule perturbation
Measurement: gene expression by L1000 assay

Increased expression (167):
PNOC, IKZF3, LNPEP, ALOX15B, EFR3A, STK4, CTNNAL1, TM7SF3, CA6, ALAD, AMACR, TBC1D9B, STRN, TOP1, ATP10A, TGIF2, OAS3, NR6A1, PILRA, RFC3, TMA7, PACC1, ENTREP2, CMAHP, SOS1,
CEP170B, GPR4, PTENP1, SLC2A5, PPT2, PRND, IFIT3, LSP1, MRPL57, MAB21L4, SLC13A4, PPM1D, OAS2, FAM120A, RAD52, VENTX, PMS2P3, USP25, TMEM40, WDR91, MIPEP, COX5A, STIMATE, ZNF350, WNT7A,
PTGS1, PADI3, CARD8, INTS13, LIMK2, BMAL2, USP32, BTG3, SETDB1, RAB11FIP2, RPP38, ZC3H4, LRRC8D, RPRD1A, HSD3B2, GATA2, ARHGAP15, MUC16, TAF4B, IFIH1, RPL13, FHOD3, ATXN7, TFDP1, GATA3,
FA2H, ARMC1, ETV6, EPN3, EIF3J, RPGR, RORA, KPNB1, NR2F2, CAPN11, OSBPL10, PSPC1, PDE4B, ZBTB25, EEF1B2, ADGRE3, NPR1, TNPO2, RNF111, CDC14A, SLAMF7, MS4A2, PAWR, OAS1, TLR7,
PDE8A, MTAP, KLHL9, CPOX, RPUSD2, WASHC5, MFNG, SPAG4, TMPRSS5, CD80, DYNLL1, TEKT2, HOXA11, SLC19A4P, FAM216A, KCNAB2, MBD2, RPL38, RNF115, CYP19A1, BNC2, MIEF1, ACSBG1, AVPI1, CST2,
EFCAB6, TRPC6, IARS1, ADAM10, BAX, R3HCC1L, ELP1, CDH6, ZNF550, ADAMTSL3, PPCDC, OR6A2, INPP5D, KANK1, CCT2, NEK3, MINDY2, ANXA3, GFRA3, THEM6, SOCS2, NECTIN1, SNHG20, KCNA3, SPN,
ADAM29, ASAP1, CIAPIN1, GPR87, RSAD2, BECN1, COPS2, ZFYVE9, SLC7A1, DUSP7, MGAT3, WASF3, TCP11, HSF2BP, RXRA, CD101, IFIT2

Decreased expression (189):
PARL, DDR2, ARMCX6, TPST2, SOCS1, SERTAD3, MSX1, TNFSF13, COX7A1, RAB1B, SPAG7, CHRD, TBCB, ARID5A, HSD11B2, DERL2, TSN, PFDN5, TMSB15A, CLEC3B, NDRG2, COL6A1, TRIM31, PCOLCE, PRDM2,
ATG4B, COL1A1, ASB1, NTRK2, DDAH2, NDFIP1, MAP1B, EIF2B5, TTI2, PRAF2, MAGEL2, SDC2, CRMP1, NOVA1, EGF, IST1, AVPR1A, TCN2, PCGF2, CD72, SPARCL1, KAZALD1, CRIP1, SSX1, PLXNA3,
OXCT1, MAN1C1, ANK2, TMBIM6, S100A9, SRPRB, MAGED2, PEF1, UAP1, ABAT, CENPT, TNMD, POLR2H, TRMT5, FERMT2, CD3D, PCOLCE2, SLC35A1, CRABP1, CRTAP, AGT, SLN, MLX, APOBEC1, PPP1R2,
CCDC93, GTF2E2, NPTX1, STUM, ZC4H2, ALAS1, GPC3, ASB8, MAPK8IP3, SCARB2, MINK1, SMARCA1, DAB2, MAP3K6, GSDMB, ANKRD49, PLP2, PRR13, SERPINH1, PPP2R5A, VASH2, MAP2K6, TSC2, OLFML1, EFHD1,
PLBD1, ELOA, CD209, NAV2, KPNA6, BBS9, CRTAM, ENPP4, WAS, GAGE1, DNAJC8, CLDN5, CLN8, PYHIN1, GGA2, CDK5, AP2A2, UBE2L6, DOK2, CLCNKB, CLIC2, CAMP, TIMP4, SLC2A6, AHDC1,
CCL21, GSTM3, CD63, MAPKAPK2, USP11, HBB, ACKR5, CHMP7, SMARCD3, LGMN, ELN, NES, NDUFA10, WDR13, RAB6B, TMEM214, HADHB, EDC4, LASP1, RAMP2, LRRC31, DKFZP586I1420, PDE2A, GDI1, ZNF580,
LMAN2L, CDO1, FHOD1, H2BC5, PPFIA1, PRKAB1, RBM42, VOPP1, SMPD1, ACKR1, FAM3A, SETBP1, PIP4K2B, TIMP2, DCTN5, SULT1A2, GFPT2, ATP6V0C, BIRC5, BACE2, DMPK, ZNF302, SPRING1, PLA2G4C, LSG1,
SLC38A7, HOMER1, PAK2, TCEA2, CASP3, ACTC1, FOXI1, KLHDC4, RXRB, CDK10, PDE1A, ATP6V0A4, STIM1, STX18
